Organism: Homo sapiens
Source: Harmonizome dataset NIBR DRUG-seq U2OS MoA Box Gene Expression Profiles
Set type: drug perturbation
Association: gene-drug perturbation associations by differential expression of gene following drug perturbation
Measurement: gene expression by RNA-seq

Increased expression (3):
CORO7-PAM16 ETV2 LYRM9

Decreased expression (778):
SCYL1, ZFAND6, PIP4K2B, KRI1, MRFAP1L1, EXOSC1, ATXN10, SLC35A2, GMDS, NOAZFP, RP9, PPP2CA, MTO1, MTMR10, NUP62, RRM1, C6orf62, SLC35B1, RAC2, TRIB3, ITM2B, CDAN1, NSDHL, SNAPIN, SF3B1,
ZNF579, SLC61A1, OXA1L, HIF1AN, UBALD2, PPP3CB, FAM120C, CYTH2, BRD3, N4BP2L2, SIRT2, SFXN5, MRPS18C, TMEM39A, DCPS, MIER2, ALKBH6, VPS72, ANKS6, VTI1A, SSH1, LTBP3, LRRC28, RPAIN, HEXD,
SPA17, CSNK2A2, NMRK1, ANKRD10, NREP, DEAF1, ARSI, TTPAL, ARHGEF7, NFKBIE, RBL1, CTSZ, NDRG1, CDCA7L, FLYWCH2, NT5DC3, AGK, GATB, ACACA, SBNO2, ALKBH4, PRKCH, DTL, HTD2, BMP5,
AZIN1, PAK4, CAB39, WARS2, CLCC1, RLIM, RASAL2, NT5C2, SLK, DZIP1, CHD3, NFATC2IP, WDR1, PRKAR1A, CREG1, TNNT2, ZNF655, FZD9, CBLL1, DDX60L, ST3GAL2, SPECC1L, PNMA6A, CLIP3, KPNA6,
ASDURF, MAPK14, MRPS22, SLC41A1, PIGX, NCOA1, TMEM53, ANKRD13A, INO80, MBNL1, COPS5, IP6K2, SEC24B, AP5M1, AP1G1, CIC, PKP2, KRIT1, NAE1, SMIM44, MED20, PARVG, FAN1, SENP5, HSPG2,
ATAD5, ASTN2, FBXO45, GNAZ, GDAP2, HADHA, PTGES3, TMEM141, DENND4B, CNPPD1, WBP1L, TCF15, INPPL1, CENPU, TRIM32, RPL4, IVD, STN1, TLCD4, POLE, FAM120AOS, E2F7, CARD19, TAOK1, DEPDC1,
PUM2, METTL2A, LIX1L, NGDN, TRIM39, APOL1, DGKA, ABCC4, ADAT2, GYG1, MYADM, MLH1, ESYT2, ATP6V1D, TMEM185B, ATG2A, COQ5, DCAF16, DCAF13, ZMAT5, TMSB15B, GPR161, SH3PXD2A, CHSY1, MUC4,
PCSK1N, TMEM223, CEP164, LDLRAD4, GPHRA, DNAJC14, KANSL1, AUNIP, SNPH, ACOX1, SORBS3, RFWD3, FBXO5, GXYLT1, ZHX1-C8orf76, RPL14, CHERP, AVEN, ABCE1, OSBP, XAGE5, WASHC2C, RBBP6, UQCRB, CCDC34,
SSX2IP, DNAJC25-GNG10, DNPEP, TAF9B, PYGL, ZNF16, SLTM, PLEKHF1, TLK2, DLGAP3, ARHGEF18, C6orf120, PHLDB2, TTF1, CCDC97, DCTN4, CGGBP1, UPF3A, PITPNA, SLC30A6, ZNF766, S100A3, TNRC6A, SRPK1, LSG1,
AHI1, PFKFB3, WAPL, DCAF6, TMEM187, CASP2, SH3KBP1, MRPL35, EFNA3, MSH5, UNC50, CCDC22, ISCA1, HMG20A, BCL3, MCM3AP, KANSL2, EIF2S1, SCLY, PIGU, MAP3K6, TRA2A, ARPC3, ALG5, WSB2,
RACGAP1, MTX2, ERLIN1, MIGA2, HEATR3, RSBN1L, TRIM8, SNX3, L1CAM, UQCRFS1, MGME1, TLE1, CUTC, DNMBP, MED25, MCAT, SPOUT1, RHPN2, FAM217B, EPS15L1, GDNF, XPOT, UBE4A, COA8, ARHGAP10,
RGS12, TCTN3, TOP3A, SMAD7, C9orf78, ZNF83, HNRNPLL, MYO10, CADM4, CSGALNACT2, LRIG3, QSOX2, PIAS3, UNC45A, FEZ2, COG5, TNPO1, MUL1, RRAD, SPTLC1, WDR41, GEN1, TOM1L2, ZBTB47, ZNF48,
KCMF1, ENTPD4, KCTD10, RPRD1B, ATF3, CXorf38, SYDE1, PAF1, CPNE1, FUBP3, SLC25A25, PACSIN2, MIOS, HBS1L, ZNF814, COMMD9, FAM229A, INPP5F, SMG1, PLPP3, RHOQ, COMMD2, XRCC6, RRP8, S100A10,
HOMER1, TEF, ILDR2, PRKCI, AIFM1, PTPRF, PELP1, ASCC3, GNAS, YAP1, BLOC1S5, TOP1, POC5, PRKAR2B, MGST1, COQ6, JMJD7-PLA2G4B, RBM6, KIF11, CAMK2N1, MRE11, BICD2, KRTCAP2, LLGL1, PLIN2,
UMPS, ZFP64, PUM1, RIOX2, SMCR8, SETD7, ADCK5, MAP4K5, ZNF394, CEP85, MFGE8, TRAPPC10, ANKRD16, COMMD3-BMI1, SRSF2, LYPLA1, CNOT3, AP3S2, MTURN, DIDO1, RIN1, IGFBP5, FERMT2, LRTOMT, EGFL8,
GIT2, ALG13, SLC9D1, ZNF622, TNS1, YTHDF2, PUDP, KLHL18, MED9, TFB2M, NOP16, DNTTIP2, ORC6, TBC1D5, SMARCAL1, KLHL2, APBB3, SENP1, RAI1, MBOAT7, BICRA, MBLAC1, MITD1, RBMX2, XPA,
GSTM4, ZNF791, WDR48, GTF2H2, HSCB, ASF1A, ARHGEF11, GMPR2, ERV3-1, ZMPSTE24, DGUOK, AMOTL1, PTPRM, MAGEA8, LUC7L2, FLRT2, MCMBP, ACTR3, FOXS1, DCUN1D4, PSPC1, NFKB2, MFSD11, HSPB2, LETM2,
SYPL1, SKA2, NUPR1, INSIG2, ZC4H2, SPTY2D1, POLR2K, MRS2, ZNF148, LINC02762, CNN1, ANKRD39, TRIM35, CALML4, RILPL2, RPEL1, STK10, RASSF1, ZNF234, ZFAND2A, ARHGAP35, MBD4, WDR54, CLTCL1, LRP3,
CDC27, FTSJ3, NLGN2, ZNF84, U2SURP, CHAF1A, MAGEF1, TMEM63B, TMCO1, SPATA33, LCAT, MIEF2, R3HCC1L, SLC25A36, PACS1, WASF3, SIX5, TBC1D24, SLC25A13, POMGNT2, MAGOHB, KPNA4, PRKCSH, ZNF830, MLPH,
BMP2K, USP38, GTF2E2, PPID, CACFD1, ZNF518B, BBX, LPIN2, KIAA0930, STX1A, AEBP2, ZNF185, POGZ, CASP6, UBXN2B, GLI4, L2HGDH, TMEM94, USP7, TMPRSS4, WTAP, DNM1, TONSL, RBFOX3, ARRB2,
CORT, TSNAX, GNA13, FAM120A, ARHGEF40, SRSF5, TRPV4, ELAC2, TMED10, CLMN, SPIRE2, NAT9, HDHD2, DSN1, ANXA4, GATA4, METTL16, TWIST2, MAGEA1, SCYL2, TFAM, MNAT1, GAR1, RECQL5, RIC8A,
UTRN, SMNDC1, PYURF, BORCS8, CYCS, ELP4, MAT2B, ATRX, CDCA2, EDEM1, ZNF239, DIS3L, ZC3H18, ZNF226, PGAP3, CCN2, DDX10, KANK1, SERBP1, NUP42, NAPG, SETD3, C17orf75, ARFGEF3, ITGB1,
ZNF263, CCDC163, SRRM2, LRRC75B, KLHL42, DTNA, MPZ, RBM12B, SUGT1, ADCY6, ZDHHC2, PRRC2C, GNPAT, HAPLN3, FOXRED2, PKN2, SMPD1, ERC1, MESD, DCLRE1C, AKAP9, CYB5R1, SNAP23, EID2, MEAF6,
PGK1, NPM1, ITFG1, TBCCD1, PPP1R16A, DAAM2, NANP, ECHDC1, ATP6AP2, VBP1, PCNX1, CAPN2, KAT6A, CCBE1, KLF16, MLLT1, ZNF747, SNX2, BEX4, BABAM2, SYTL3, TKFC, WASF1, GRAMD4, TCTN2,
STRA6, RFLNB, SRD5A3, F12, MRPL46, ZBED1, ACTR10, NFE2L1, ALG2, VTI1B, INPP5E, STARD4, EPHA2, KALRN, LPIN1, OCIAD1, HOXC13, RABGGTB, TDP2, MOCS1, STIMATE, CLDND1, RPGRIP1L, ATAD3A, ADAMTS6,
SMIM7, CNTNAP1, EMC7, DNAJB6, CNIH4, TGFB1I1, GFPT2, TZMP1, ZBTB44, KLHL12, ZNF200, NFE2L2, PITHD1, PTPN9, ZNF335, MORN1, AKIRIN2, PITPNM2, STK11, CENPW, MAN2B2, DOK4, ARMH4, CXXC1, STX8,
CSDE1, SGSM2, CHD6, RPS6KB1, FANCF, COTL1, MAGEA12, GDF15, PANK4, PHF13, ATP5MG, IQCB1, PDIA5, UTP20, RXRA, UBE2V2, OSBPL8, ANO2, PDP2, ZNF71, SLC26A2, MOCS2, MYO18B, NCOA5, HIPK3,
SMUG1, MTPAP, SPECC1, ZFP92, IER2, ATF7IP2, NACC1, MAN1C1, TENM3, PRDX4, RIOK1, SLC71A2, NOL3, UGCG, PPP1CB, STX12, SFXN2, ZFHX4, MRPS9, HOXA10, TANK, KDELR2, TRAPPC6B, SPRED2, CENPVL3,
SLC30A1, SEMA4D, SLIRP, FASN, TLN2, VAT1, ROCK2, BARD1, PPP2R3B, EMC2, USP3, DUSP8, TTC23, HEMK2, NRAS, LRP6, HSPA13, DENND4A, RNF139, DNM1L, DISC1, GPBP1, SCPEP1, FAM216A, GEMIN4,
SMARCA5, NCAPG, SERINC2, ATAD3B, ATP5F1A, SMIM20, SMYD5, MORF4L1, RAPGEF2, UBA5, TCERG1, MAD2L1, SIRAL2, PGRMC1, DNAJC9, STARD5, SLC4A8, APH1B, AKTIP, EML2, SLC29A1, PDCD4, DDIT3, MOB3C, GSTCD,
MTF2, INIP, ETF1, TNRC6C, CNTROB, PTGES3L-AARSD1, GBE1, SIAH1, PDGFRB, NINL, GPATCH11, SLC1A4, RPF1, USP30, SHCBP1, MIS18BP1, PLXNA3, DTD1, OARD1, TCF25, INPP1, GTSF1, GOLGA8B, INAFM1, PAICS,
NEO1, SLC25A12, NCKIPSD

Gene set: AD-51-FB60_0.01uM
Dose=0.01uM, 1-C-Ethylaminoadamantane (Novartis, 64245)
Link: https://pubchem.ncbi.nlm.nih.gov/compound/64245
